oxolamine-4969
Homo sapiens, Harmonizome dataset CMAP Signatures of Differentially Expressed Genes for Small Molecules

Set type: small molecule perturbation
Association: gene-small molecule associations by differential expression of gene following small molecule perturbation
Measurement: gene expression by microarray

Increased expression (99):
OSGIN1, SSX1, SRSF5, BLTP3B, ARNT, SFI1, KLF6, DNAL4, NXN, DOCK5, RAB6B, DLG5, ACVR1B, RTEL1, VEGFB, NR4A2, INHBA, HOMER3, TRIM16, SOCS6, NF2, SLC7A8, WSB1, DMPK, HERC4,
ARVCF, CCNO, NUP188, CD58, IDS, G6PC3, S100A2, SPINK1, HMOX1, LTBP4, GLIPR1, AKR1C3, PCNX1, THY1, INPP4A, BMP5, BMP4, RETREG1, CXCR4, NADK, CLDN17, NFKBIB, GNL3L, CNOT9, RBM3,
CD6, RBM5, NPM3, TAS2R10, GRM7, H1-3, TCP11L1, PCYT1A, MTHFR, TTC9, TOP3B, TPMT, PMS2P3, SERPINA5, BLTP1, KLHL22, NME5, SCN10A, GM2A, PRKAR2A, POU2F3, PLCG1, BAZ2A, POM121L9P, RNF6,
AKR1C1, MYB, OLFML2A, FKBP8, CDK14, MTCL2, ZC3H13, FAM131A, RAD23B, CHML, XYLB, EML2, NLE1, POLR2J4, HFE, EPHX2, ITGA8, MAFG, ARHGEF10, BICDL1, RNF122, RALGPS2, AKAP8L, PP14571

Decreased expression (98):
TMEM212, RPGR, ZNF205, LRRC8E, CYP26A1, MRPL41, UBE2NL, ATF7IP2, MSI1, RNPEPL1, MVP, ALOX15, PSKH1, CNNM1, FGD1, LRP2, GEMIN8, ALKBH4, ZDHHC11, PPP1R9A, IRF2BP1, COPS7B, IL4R, ZNF282, SEMA4A,
RNF31, ZFP69B, SLC2A8, FAAP100, MAP3K6, ASB9, MACF1, EFHD2, PLCD1, MVD, SGCG, CA5BP1, ZIC3, PIM2, H2AC18, SYT17, RAB11FIP5, USB1, HOXA4, ZNF16, DIP2A, TRABD, TPCN1, GFOD1, ZNF350,
FANCE, KAZALD1, HYI, TUBA3C, H2BC17, PPP6R1, CA11, STEAP1, RNF39, SULT1B1, HNRNPA3P1, PPP1R3C, TRPV1, TSGA10, ERCC5, IFI27, STARD13, GPRC5C, WDR62, HLA-DRB1, ABHD14A, SGTA, CLDN15, PTP4A3, WFDC2,
CXADR, ATP13A2, CYP17A1, BTF3P12, TM7SF3, FRMD1, HTR1E, HOXC10, KCNMB3, IMPDH1, DNAJC24, ZNF318, ARMCX2, ZNF696, ZNF329, SLC12A8, GPR157, BIRC3, ZNF862, RCBTB2, IFI6, PRSS53, PLA2G3
